# DIABLO

Organism: Homo sapiens
Source: Harmonizome dataset CM4AI KOLF21J CRISPRi Gene Perturbation Atlas
Set type: gene perturbation
Association: gene-gene perturbation associations by differential expression of gene A following perturbation of gene B
Measurement: gene expression by RNA-seq

diablo, IAP-binding mitochondrial protein. This gene encodes an inhibitor of apoptosis protein (IAP)-binding protein. The encoded mitochondrial protein enters the cytosol when cells undergo apoptosis, and allows activation of caspases by binding to inhibitor of apoptosis proteins. Overexpression of the encoded protein sensitizes tumor cells to apoptosis. A mutation in this gene is associated with young-adult onset of nonsyndromic deafness-64. Alternative splicing results in multiple transcript variants encoding different isoforms. [provided by RefSeq, May 2013] (NCBI Entrez Gene Database, 56616)

Increased expression (257):
CTRC, TCAF2, PCDH8, EDDM3A, SLC28A2, KHDC3L, CPB1, CLEC5A, CCDC38, LGI1, WNT8B, ADH1C, FETUB, PTH2, SCN2B, KNG1, CD1C, CABP4, CX3CL1, FGL1, MILR1, MBLAC1, TMEM151A, RIMBP2, HEPHL1,
ATOH7, ZAP70, GPD1, OXER1, RP1, SSX5, HEPACAM, ANXA8, TGM4, TEX36, FOXO3, SYTL4, ANKRD30A, CD22, RBP4, OR4D9, OIT3, HES2, STEAP4, SLC10A5, RNASE9, BTBD19, SMCO3, EN1, TPH1,
LAMP3, VWA5B2, COXFA4L3, GBP6, BGN, CLDN16, PLEKHA8, CEACAM8, TMPRSS6, TRIM31, ADRB1, KHDC1L, ABCA8, SLURP2, CCDC198, KASH5, FAM90A11, SPMAP2L, DRC5, SRARP, CTXND1, OR52P1, PEAK3, SEPTIN12, H2AC1,
CABCOCO1, ARL14EPL, KL, LRRC73, CDX2, PCDHA5, RAB41, IL12RB1, OR5H6, FPR1, PRB1, TAS2R5, PDILT, ABCC9, NKX2-4, NXPE2, HPR, GPR132, TIMD4, C7orf57, RGS21, CELA2A, CCR3, EXOC3L1, SH3TC2,
MIP, PTP4A1, FGF21, ERICH6, HKDC1, CPA5, CPA2, DRD2, PCDHGA2, MUCL1, AGXT2, LMOD3, TSPYL6, OR5H14, PTGIR, C18orf63, PTAR1, HSD17B13, SYNE3, BTNL2, AQP8, CRYBB2, S100Z, MUC17, LYL1,
ISL2, C7orf33, IGLL1, IBSP, NCR3, CSF1R, FOXF1, SERPINB2, IL27, TAAR2, C8G, CHIT1, DHH, HRCT1, PLA1A, C8orf89, CATIP, CHST5, EGR3, CHRNA6, DMRTB1, CCL27, MAEL, TECRL, FAM25A,
ZP2, TBC1D28, TBC1D21, GP1BA, PLEKHS1, FEZF2, TBPL2, TIGIT, AMER3, IL12A, FGF17, CCL25, FUT6, GCM2, NIM1K, FGF10, C6orf118, PCED1B, SYBU, CHP1, GDF15, TBPL1, CD300A, PPP1R15A, RPS25,
PIK3IP1, SALL4, TBC1D17, JUN, ESYT2, ACTA2, FGF11, FBXO42, ATXN2, SF3B3, CNTN4, MXRA5, STAT5A, APBA1, SPATA6L, ASPNAT, SLC35A4, CRKL, ANKS3, SLC6A16, ZNF324, SRA1, CAPS, TCEA1, CYP1B1,
AP2B1, TSSC4, NDRG2, MKNK2, ZBTB40, C1QTNF2, CHD9NB, EPHX2, MTG2, PDK2, GAMT, VN1R1, ADAM20, TMEM132E, GOLGA8N, ZMYND12, C1orf87, FOXJ1, CCNG2, B3GALT5, BBC3, JPH2, HDAC10, PRMT3, MAFG,
FARSA, RND3, GYG2, WWC3, TUBG2, AP1S2, NEDD4, DDIT3, CATSPER2, ATF5, THRB, TFE3, PTPN4, RAB9B, ACTN2, FRG1, ZNF578, GCK, KLK13, SLC1A6, WEE1, NPY1R, KIAA0825, UBC, HENMT1,
FJX1, UQCRB, ZNF629, GHRHR, CNTFR, STK10, PMAIP1

Decreased expression (121):
TTLL13 IL1R1 ANGPTL8 IL18R1 DAO PTGER3 HSPA1L CTAGE9 WNT9B TBX15 DLK2 RAD21L1 C19orf84 CCNB3 TNFSF15 ERVFRD-1 CHD4 MIA CCNA1 GRHL3 SMIM45 ADAP1 SLC6A1 TRPC5OS PAK1IP1
SPHKAP TMEM121 CA7 CALR3 IL17RC RUFY4 NGEF MXD4 BCL2L14 FBXW10 C16orf54 ATP5MK PTX3 PER1 AIF1 GPRASP1 HDGFL3 SHISA6 PLCL1 MYO18B CHPT1 THAP9 PTCD1 LSG1 GOLM1
HNRNPC CELSR3 C11orf52 ZAN CPHXL2 PCDHGA1 ABCC2 MT1X C10orf95 PNMA8B GNB4 NLN TMEM259 GBX2 ODAD1 EFCAB14 CYP2C8 C17orf114 NCCRP1 CAPG TMEM200A H2AC25 CHRNE SRPK1 EIF5A
NR3C2 SNRPG GPRC6A RASSF10 CSMD2 C22orf15 USP51 FIBCD1 PREX2 INTS14 TMEM134 CDHR1 HSF5 OVCH1 C20orf204 ZBTB24 MSH6 FUBP1 RHOF NUCLEOLIN CAMK4 IL18 HMGB1 SFRP1 SLC25A15
TTC39A CCDC137 SMAD2 MIS18A PLP2 INAFM2 ZC3H7B ZNG1E CBX7 HMGCR PDE7A NEK11 ALG5 ESF1 PPP1R14B RABGAP1L ZBTB8A SLC22A1 MEGF9 TTI1 ELL2
